Gene list: BRD-K58066822
Species: Homo sapiens
Database: Harmonizome dataset LINCS L1000 CMAP Chemical Perturbation Consensus Signatures
Set type: small molecule perturbation
Association: gene-small molecule associations by differential expression of gene following small molecule perturbation
Measurement: gene expression by L1000 assay

Increased expression (221):
GSTCD, DNAJC24, RPS27L, TMEM260, PEX12, DELE1, GTPBP8, CHD9, DCTN6, SUPT7L, COX7C, FZD1, UNC45A, RPL35A, FPGT, ZFP30, TEFM, NDUFAF4, RWDD3, COMMD8, STAU2, MSANTD2, ASXL2, MRPS30, FKTN,
METTL18, RXYLT1, LIPT1, HOXA10, TSEN2, PFDN4, VPS13C, EXOG, COX7A2, SETD6, PTPN2, TRMT13, TTC33, CD58, PSMD7, RPL26, RPL15, YAF2, ARHGAP15, TXNL1, ZNF12, CRBN, NUDT13, LSM6, APOLD1,
TGIF1, SIAH1, PBK, LYRM4, AKAP8, PCLAF, GSTK1, POLI, TMEM267, AGA, WARS2, TXNDC15, ETV1, COQ9, TBC1D19, RNF39, ZCCHC4, CCDC90B, GABPB1, RTRAF, BEX1, PSMG2, ERO1A, TIA1, NUBP1,
NUP54, MRPS33, CCKAR, DMAC2L, PRPSAP2, SPRY2, ANKRD49, RBM48, NDUFB5, HFE, FTO, ADGRL3, FASTKD3, PSG1, RB1, MAIP1, AP5M1, DCUN1D1, TRMT61B, CDKN2AIP, RAB28, PYROXD1, FAM114A2, CEP295, RPL6,
IER3IP1, BDH2, VBP1, WDFY3, BICD1, HOXB7, ZNF117, SUCLG2, RPS25, ANAPC13, FAM13B, NDUFS4, EEF1E1, CDKN1B, FAM149B1, ZNF571, NRIP1, LRCH1, PDCL, ZBED8, ANAPC10, PDE1A, PIEZO2, DPY19L4, BBIP1,
CCDC91, DCPH1, ZCCHC10, ZBTB1, SCRN3, MTRF1, ZNF14, SS18, KCNK1, DPH5, DPY19L1, ATP5PB, C1orf54, DRC8, COMMD10, LMBRD1, TFB2M, PIGK, SERPINB1, NFYB, DDX52, KHDRBS3, TCIM, RMND1, TASOR,
TUBGCP4, ZNF652, GJA4, DCLRE1C, CLEC2B, ZNHIT3, BAZ2B, BDH1, C1D, INTS9, GCFC2, CCDC102B, RALGPS2, NSA2, PTS, HHAT, ITGB3BP, GIN1, GNG10, CD53, SPINK5, ABHD18, ANKRA2, KBTBD2, THAP1,
C1GALT1C1, SUMO4, TPK1, DNAJC16, PARP2, TRIM66, WDR33, PMCH, REV1, TINF2, FASTKD2, MED21, PUS7L, DYNC1LI2, ING3, SNUPN, DET1, MAGI1, MRPS22, SNORA21, FMO4, RIN2, ZNF770, GATAD1, UBE2V2,
ARL5A, NUBPL, METTL17, TTC31, SEM1, NOL8, LAMA2, SLC35A5, DUSP12, CTSC, C1S, EDEM2, AIM2, LXN, SIRT5, TMEM14A, CUL5, NIPSNAP3B, MMACHC, MANEA, LYRM2

Decreased expression (246):
KDM5B, TUBGCP2, YKT6, PROP1, HK1, SLC9A1, DNM2, ZER1, ADISSP, LIMS2, PKD1, ACTN1, DGKZ, TRIM46, CPNE7, AP2S1, SLC25A22, PLPPR2, EEF1A2, FGFR3, MRTFA, ALPG, SLC1A5, KRI1, SLC7A5,
GHRH, NOC2L, EHBP1L1, ASIC3, MAST3, ABCA7, RBM38, MAP2K3, EHD1, S100A5, CYB5R3, TOMM40, ARFGAP3, POU2F2, PNPLA2, HTR6, GNAI2, CCDC33, FAM117A, UBN1, AMBN, IL23A, SLC4A3, RAC2, UBE2S,
CD300C, MED9, MIIP, PADI4, HIF3A, GYS1, HIRA, GALNT3, SRF, SGTA, ACTN3, TRIM17, CLSTN1, PKMYT1, LLGL1, MAGEB2, RRAGA, POLR2L, CCND3, KIAA0930, DUSP26, PIEZO1, POLE, NRGN, BCORL1,
FLNA, SREBF2, GFI1B, CTNNBIP1, INTS1, AMPD2, DTX3, TMEM158, P4HB, SLC3A2, P3H2, SPINT2, RECQL4, GPC1, ATP13A2, H1-2, ELK1, TMCC2, PRSS50, G6PD, GSK3A, REEP2, CDC37, EPHB6, PORCN,
C11orf24, POFUT2, NIPAL3, ST6GALNAC4, PPP1R2C, HNRNPUL2, AIRE, NBPF10, CARS1, CLDN9, CACNA1C, PEX16, RXRA, SH3GLB2, TAB1, PTK7, SAE1, SUPT5H, KCNQ4, RDH8, GTF2A1, PMM1, ULK1, EXTL1, TMED3,
SLC6A8, KCNJ4, ASCC2, CD7, YWHAH-AS1, NTN3, INSRR, C2CD2L, SLC35A2, KCNH2, DGS2, MBD3, CCR3, ASB6, KCNAB2, ADGRE5, DGKA, CLK3, GAL3ST1, KLHL21, MAP4K2, MARS1, RS1, GUK1, CCNE1,
TMEM132A, PADI2, MAP2K2, ANKRD27, SGSM3, AQP2, WDR62, CDC34, ADAMTS13, H1-10, UCP3, CYTH1, MEPE, TGFB2, DAPK3, RPS6KB2, UBTD1, CDA, TOP3B, PLPPR3, SRM, OTUD7B, PSME4, DRAP1, KRT3,
TCL6, PPP2R5B, ITGB6, SLC16A3, GRIK4, CIC, TBX21, PPM1G, PTTG1IP, PCBP3, PRKCSH, NCF1C, FOXE3, ATP2A3, KCTD5, CLTCL1, IGSF3, LYPLA2, RNF114, RNF126, OAZ2, CACNA1I, SLC26A6, WNT5B, PLOD1,
UBE2O, PPP1R1A, TSPAN4, CRYBB2, SGCA, GYPA, AKAP17A, VCX2, RNF41, ADGRB1, CBX6, SIX5, PITPNM1, U2AF1, UXS1, ARR3, KHSRP, SAC3D1, NDRG1, PRKACA, CAMKV, RANGAP1, CRHR1, SRPK3, SERPINE2,
KLF10, KRT81, LSS, CELSR3, SLC6A9, FCHO1, APOBEC2, STIM1, SLC14A1, BBLN, ADIPOR1, SSNA1, APOBR, NCAPH2, GNRH2, SSBP3, DOHH, AHSP, PCSK1N, TOP1, FAM53C
